Gene set: Compound Moz Dlx5 Craniofacial GSE134608 3
Species: Mus musculus
Database: Enrichr library RNAseq Automatic GEO Signatures Mouse
Study: GSE134608
Set type: genes differentially expressed between conditions of a GEO RNA-seq study

Up-regulated or higher (250):
Col9a2, Rab36, Trim67, Pdgfc, Pcdhb22, Rbms3, Pgm2l1, Txlnb, St3gal4, Hcfc2, Chd3, Bcl11a, Pax3, Lhfpl2, Adcy4, Islr, Postn, Robo2, Drgx, Cdhr1, Flrt3, Dach1, Arhgef9, Kcp, Ahcyl,
Sncaip, AC139131.1, Ppp1r17, Slc17a7, Rtl3, Snap25, Nrarp, Slc26a7, Srp54b, Ppp1r36, Pcdhga2, Sgo2a, Ahr, Col24a1, Nefm, Mpp2, Ppp3cc, Tagln, Sfrp1, Plekhh3, Six2, Tmem106b, Nhlh1, Sema3f, Dlg5,
Adam23, Myof, Nqo1, Cdo1, Cdc7, Foxf2, C1qtnf1, Cacna2d1, AI464131, Bcl11b, Ina, Jun, Shox2, Itgb8, Scube1, Rnf150, Ccnd2, Lox, Sec23a, Zbtb6, Stra6, Rusc2, Tbc1d12, Moap1, Srrm4,
CAAA01147332.1, Gdnf, Brd9, Mcur1, Usp42, Bcl2, Rplp0-ps1, Gm10052, Pcmtd2, Pogk, Itpripl2, Cav2, Mylip, Pik3r3, Ddr2, Akap6, Dync1li2, Mex3b, Pcdhb17, Ptprs, Igf1, Btk, Gm5537, Alkal2, Btg2,
Gm21092, Epha10, Nhlh2, Zfp268, Cav1, Zfta, Sntb1, Scx, Fibin, Lin7a, Gm5641, Arid5b, Fbn1, Tcim, Alcam, Atat1, Plk2, Nefl, Dcdc2a, Cdk19, Neurod1, Atp2a1, Camk1g, Egflam, Fbxo11,
Zxda, Runx1t1, Xlr3a, Asph, Tlx2, Rnasel, Map2, Fyb1, Myo5b, Runx2, Neurod4, Tmem26, Col6a3, Col6a1, Rtl5, Actc1, Stmn2, Zfp658, Glipr2, Cacna1h, Synpo, Axl, Wif1, Vcam1, Gria1,
Adam19, Col1a2, Gm11847, A930033H14Rik, St18, Gm14667, Bcl7a, Itga8, Insrr, Arfgap3, Krt5, St8sia4, Cacna1g, Pou4f1, Snx24, Ppp1r1c, Klhl31, Tbx4, Chst8, Gfra2, Adgrl3, Zfp58, Nos1, Ebf2, Gm10420,
Mrc1, Slco3a1, Hsd11b2, Mgat3, Ldb2, Eya4, Sfxn3, Maf, Adcy5, Triqk, Ndrg1, Ndnf, Chpt1, Slitrk6, Sema6d, Scn9a, Sst, Epha4, Dcx, Tppp3, Arhgap24, Ddit4, Mapk10, Shisa2, Phf20l1,
Kcnmb2, Mdfic, Strn3, Crispld2, Pax9, Dnai2, Cldn1, Gm14419, Grm2, Rbfox2, F13a1, Ngfr, Sim2, Dnaaf9, Sox4, Wnt9a, Neurog1, Loxl1, Als2, Tspan11, Zfp40, Gm15452, Gli1, Pcdh18, Gm14434,
Crebzf, Elf5, Pcdhga1, Tubgcp5, Pappa2, Adamts15, Kat6b, Tnfaip6, Foxl1, Msi2, Lama4, Mex3d, Lix1, Sh3gl3, Ptch1, Rap1gap, Fzd4, Kcnj2, Pcyt1b, Sned1, Pappa, Col3a1, Grhl3, Prdm12, Trhde

Down-regulated or lower (248):
2810025M15Rik, Aacs, Abhd15, Adi1, Adsl, Aldh1a3, Aldh9a1, Alg3, Alg8, Apbb1, Asb4, Asphd2, Atad3a, Atic, Atp5mc1, Aunip, Aurkaip1, Baiap2l1, Bcap31, Bglap3, Bsg, Btg3, C1qtnf12, C1ra, Ca14,
Ccdc86, Ccn2, Cct4, Cdca7l, Cdt1, Cers4, Chadl, Chpf, Chrna6, Chst12, Clns1a, Clptm1, Clu, Comt, Cops4, Cpne8, Csn3, D2hgdh, Dars2, Ddx24, Ddx54, Desi1, Dgkk, Dhcr24, Dhcr7,
Dlx3, Dlx4, Dnph1, Dtnb, Dusp9, E2f4, Edn1, Eef1d, Eif3d, Eif4a-ps4, Eif4ebp1, Eif5a, Elob, Eml3, Eno1, Etfb, Fads2, Fam185a, Fbl-ps2, Fbxo34, Fdft1, Fh1, Fhl1, Fkbp4, Foxi2,
Ftl1, Ftsj3, Galr1, Gapdh, Gars1, Gart, Gbx2, Gcat, Cycs, Gm10406, Gm12918, Gm14760, Gm17709, Gm7336, Gpr50, Grwd1, Gsdme, H2-K1, Haus4, Hmga1, Hmgcs1, Hopx, Hsp90aa1, Hsp90ab1, Hspbap1,
Hspd1, Htatip2, Idi1, Igdcc3, Impdh2, Ipo11, Irx4, Kars1, Kcnc3, Lbhd1, Ldlr, Lin28a, Llph, Lrp3, Lsm12, Lsm2, Lss, Mak16, Map6d1, Mars1, Lpcat4, Mcat, Mcee, Metrn, Mfge8,
Mogat2, Msmo1, Msx2, Mvd, Mybl2, Nabp2, Ndrg2, Ndufv3, Nectin2, Ngef, Noc2l, Nolc1, Nop2, Nsdhl, Nsun2, Nubp2, Nudc, Nudt19, Nutf2-ps1, Osgep, Otx2, Padi3, Parvb, Pcdh8, Phf5a,
Pigt, Pla2g12a, Plcg2, Plpp2, Plvap, Pmf1, Pnp, Pold1, Polr3h, Pop1, Ppm1g, Ppp1r11, Prdx6, Prelid1, Ptprz1, Rack1, Ramp2, Rexo2, Rgl3, Rpgrip1, Rpl10a, Rpl15, Rpl18, Rpl23, Rpl23a,
Rpl27-ps3, Rpl28-ps1, Rpl29, Rpl3, Rpl30-ps10, Rpl35rt, Rpl37rt, Rpl6, Rpl7a, Rpl8, Rpp40, Rps11, Rps12-ps3, Rps13, Rps2-ps10, Rps20, Rps26, Rps27a-ps3, Rps29, Rps3a1, Rps4x, Rps5, Rps7, Rpsa, Rpsa-ps10,
Rrp15, Rsl1d1, Rsl24d1, Rtl8a, S100a11, Sall4, Scd1, Sephs2, Sf3a2, Sfxn2, Sgsh, Sigmar1, Six3, Slc16a1, Slc25a39, Slc25a5, Slirp, Smim11, Smyd1, Snrpn, Snu13, Sod3, Sox13, Srm, Srprb,
Stard10, Stip1, Susd4, Syngr2, Tafa4, Tbrg4, Tha1, Thop1, Timcc, Tkt, Tm7sf2, Tmem254, Tmem41a, Tuba1b, Tuba1c, Tufm, Txndc5, Ube2m, Ush1c, Vkorc1, Wfikkn1, Wnt4, Zscan10
